# BD-81-FB30_1uM

Organism: Homo sapiens
Source: Harmonizome dataset NIBR DRUG-seq U2OS MoA Box Gene Expression Profiles
Set type: drug perturbation
Association: gene-drug perturbation associations by differential expression of gene following drug perturbation
Measurement: gene expression by RNA-seq

Dose=1uM (Novartis)

Increased expression (14):
MYL12B RPS16 RPL32 PPDPF PSMB7 RNF181 NT5DC2 SF3B6 MYL12A IFI27L2 MYL2 CKLF PSMD12 EIF3I

Decreased expression (10):
DNASE1L1, TCEAL4, RPS19BP1, TPI1, HIRA, LOC112694756, SMIM20, UMPS, CNOT7, CORO1C
